Set: Altered Ca Calpain-Cathepsin Scjd GSE90977 1
Species: Mus musculus
Database: Enrichr library RNAseq Automatic GEO Signatures Mouse
Study: GSE90977
Set type: genes differentially expressed between conditions of a GEO RNA-seq study

Up-regulated or higher (250):
Abca1, Abhd17c, Acox3, Adamts1, Adamtsl3, Add3, Adipor2, Adk, Ahnak2, Ak3, Apold1, Aqp4, Arhgap39, Arhgef26, Arid5a, Arsj, Atf3, Atp1b2, Axl, Bcl10, Bcl2l11, Bcl6, Bdnf, Bhlhe41, Bmpr1b,
Btbd9, Camkk1, Capn2, Cav2, Ccdc43, Ccn5, Cd9, Cdh19, Cdh2, Cebpa, Cenpa, Chpt1, Chst2, Ciart, Cpeb1, Creg1, Crem, Csrnp1, Cttnbp2nl, Cyfip1, Daam2, Dab1, Dclre1b, Ddx21, Dgkd,
Dgkg, Dhx33, Dnajc25, Dock9, Dusp1, Dusp4, Dusp5, Dyrk3, Edem1, Efr3a, Ehd3, Eif2ak3, Eif3j2, Elovl4, Epc1, Erbin, Evc2, Ezr, Fam107a, Fat4, Fosl2, Fyb2, Gabra5, Gabrr2, Gadd45b,
Galnt17, Galnt4, Gem, Gfap, Gja1, Gjb6, Gli2, Glo1-ps, Glul, Gm21596, Gna13, Gns, Golm2, Gpr161, Gpr19, Gpr22, Gpt2, Hacd2, Hacd4, Hif1a, Hnrnpf, Hspa1b, Hspb6, Id1, Ifrd1,
Igf1, Igfbp5, Il6ra, Il6st, Ildr2, Iqgap2, Irf2bp2, Irs2, Itgax, Itpr2, Itprid2, Jph1, Jun, Kcnj10, Kcnn2, Klf4, Kndc1, Ksr1, Lamp2, Lhfpl2, Lin54, Lin7c, Lrp1, Mamld1, Man2b1,
Map3k6, Matn2, Mcl1, Mcur1, Mertk, Mfap1a, Mfap3l, Mfhas1, Mindy3, Mnt, Mtmr10, Mylip, Myo1e, Myo6, Naa50, Nebl, Nek6, Nek7, Nell2, Net1, Nfe2l2, Nhsl1, Npc1, Nptx1, Nr3c2,
Nr4a3, Nt5dc3, Olfml2b, Paqr8, Pcnt, Pcyt1a, Pdk4, Per1, Pfkfb3, Pgm1, Pip5k1b, Plek, Plekha1, Plekhf1, Plin4, Plk2, Pnpla7, Ppm1e, Ppp2r3a, Prickle2, Prox1, Prrx2, Ptgs2, Ptpn1, Ptprz1,
Pmp22, Qki, Rab31, Rab8b, Rasd1, Reep3, Rel, Rgs1, Rhou, Rin2, Zfp36, Rnf19a, Rnf2, RP23-145I16.3, Rspo3, Scara3, Scarb2, Scg3, Sema3d, Sgk1, Sgpl1, Sh3bp5, Sh3pxd2b, Siglecf, Sik1,
Slc12a2, Slc14a1, Slc1a2, Slc26a2, Slc26a7, Slc29a3, Slc35f5, Slc37a2, Slc38a2, Slc44a1, Slc6a8, Slc7a14, Slit1, Slit3, Smad3, Smim3, Soat1, Sparcl1, Spsb1, Stk3, Strn4, Susd6, Tafa2, Tanc1, Tbc1d24,
Tcim, Tfcp2l1, Tgfbr1, Tgfbr2, Thbs2, Thsd4, Tifa, Tiparp, Tle3, Tlr13, Tnfrsf12a, Tns3, Tob2, Topors, Usp53, Vwa5a, Wipf3, Zbtb16, Zcchc24, Zfp185, Zfp189, Zfp281, Zfp382, Zfp536, Zfpm2

Down-regulated or lower (250):
1500011B03Rik 2310061I04Rik 4933407L21Rik A830005F24Rik Abcb10 Abcb6 Ablim2 Actn2 Adamts15 Adcy5 Adora2a Adra2b Aldh3b2 Alox5ap Angptl6 Ankrd37 Ankrd63 Ankzf1 Ano1 Arfrp1 Arhgef15 Arhgef39 BC030500 Ca11 Cacna2d3
Cacng4 Cartpt Casq2 Ccdc27 Cd4 Cdk10 Cgref1 Chid1 Chodl Cimip2c Cited1 Clec12a Clec4a2 Clspn Cnst Coch Col6a3 Col6a6 Cpne5 Crybb1 Csprs Cyp2a5 Cyp2s1 D930048N14Rik Dbndd1
Dhcr7 Dhrs13 Dleu7 Dlx6 Dmkn Dmrtb1 Dnaaf8 Dnah1 Drc1 Drc11 Drd1 Drd2 Dync2i2 Dynlt1c E230025N22Rik Egfl7 Ehbp1l1 Ell3 Emcn Eml1 Enox2 Eomes Epor Faap20 Fam241a
Fam98c Fbxo16 Fbxw5 Fdft1 Fdps Fgf3 Foxp2 Fra10ac1 Fstl3 Gabrd Gap43 Gbx1 Get1 Gja5 Glce Gm20715 Gnal Gnb4 Gnb5 Gng4 Gng7 Gng8 Gpr139 Gpr153 Gpr6
Gpr88 Gpx6 Grm4 Gsg1l Gucy1a1 Hcn3 Hcrtr1 Hes5 Hras Hs3st5 Htr1d Ido1 Ifi44 Igfbpl1 Igsf9 Il20ra Inf2 Irf7 Isg20 Isoc2b Kcnh4 Kcnip2 Kcnj5 Kcnmb1 Klf16
Krt10 Lamb3 Lbhd2 Ldlr Lhfpl5 Lime1 Lrp13 Lrrc3 Lst1 Ly6a Gck Mc3r Mchr1 Minar2 Mndal Msmo1 Mvd Mycbpap Myo3b Ndufaf5 Nexn Ngef Nipal4 Ntrk1 Oas2
Obscn Odad3 Omp Pcp4 Pde1b Phlda3 Pi16 Pianp Pick1 Plcxd1 Pld5 Pld6 Plppr1 Pnma1 Pomc Ppp1ca Prss41 Ptch2 Rac3 Rarb Rasd2 Rasgrp2 Rasgrp4 Rasl10b Rcn1
Reep6 Rgs2 Rgs8 Rgs9 Rhcg Rhov Ric8b Ring1 Rps2-ps6 Rtl6 Rtl8a Rtl8c Rxrg Ryr1 Samd3 Sccpdh Scn4b Scrn1 Scube3 Serpina9 Serpinb1b Setd4 Sez6 Sgsm2 Sh3rf2
Sirt4 Slc10a4 Slc18a3 Slc22a3 Slc25a1 Slc25a14 Slc2a5 Slc35d3 Slc35g2 Slc38a5 Slc6a16 Smim10l2a Smyd5 Sntg2 Sp7 Spx Sstr5 Stk16 Stk32a Susd2 Syndig1l Syngr3 Tango2 Tdrp Tecr
Tm7sf2 Tmem130 Tmem181a Tmem181b-ps Tmem231 Tmem41a Tmem74b Tmem91 Tmsb10 Tomm40l Tpo Tram1l1 Trpc7 Ttc22 Unc45b Ushbp1 Vil1 Vti1b Vwa5b1 Xkrx Zc3h8 Zfp133-ps Zfp692 Zfp941 Zmynd10
